NUDT8
Homo sapiens, CM4AI KOLF21J CRISPRi Gene Perturbation Atlas, Harmonizome

Up-regulated genes (213):
ADAM18, ADAMDEC1, AGT, ALOX15B, ANGPTL3, ANGPTL8, ANKRD61, ARGFX, ASB4, ASB5, ASPDH, ATOH8, ATP2B3, BFAR, BTNL2, C10orf67, C5AR2, C5orf46, CALCOCO2, CAMK2B, CAPZA2, CBY2, CCDC166, CCIN, CCL5,
CCR3, CD7, CD93, CDIN1, CDKN3, CFAP65, CHRND, CHRNG, CIDEA, CIMIP2C, CITED1, CLCNKB, CLEC18A, CROCC2, CSF1R, CSRP3, CXCL11, CYP26B1, DERPC, DMP1, DMRT1, DMRTC1B, DONSON, DPH5, DYNLRB2,
DYTN, EDNRA, EEF1E1, EN2, ENTPD8, EPB42, ERVW-1, FAM167A, FAM186A, FAM222A, FAM3D, FATE1, FCSK, FGD2, FGF11, FGF17, FHDC1, FLYWCH1, FOS, FOXA1, FOXJ1, FYB1, GATM, GFAP, GHRH,
GOLGA8M, GPR119, GPR22, GPR35, GREM1, GRIN1, GSTM5, GTF3C2, H2BK1, HBG2, HBM, HLA-DOA, HSPA6, INPP1, ISLR2, ITGBL1, ITK, KCNA1, KIAA2012, KLHL25, KRTAP13-4, LANCL3, LGALS2, LHFPL5, LHPP,
LMBRD1, LOC124904942, LOC128125822, LST1, LY6G6D, MAG, MAGEA10, MEDAG, MINDY2, MIOX, MMACHC, MORC1, MPIG6B, MSX2, MYEOV, MYL7, NFATC2IP, NHLRC4, NLRP5, NLRP8, NLRP9, NNMT, NOX1, NOX3, NPPA,
NYX, OR10AG1, OR13A1, OR2A1, OR2AT4, OR4M2, OR7A10, OTP, P2RX2, P2RY8, PADI1, PBX3, PCDHB6, PDPN, PGLYRP2, PHOX2A, PIWIL1, PKP1, POF1B, PRCC, PRPSAP2, PRRT1B, PRSS23, PRSS33, PSG8,
PTGER1, PTH1R, PTPN20, RAB6A, RGMA, RLBP1, RNF222, RNF4, SERPINB3, SH2D6, SIGLECL1, SLC22A11, SLC22A16, SLC26A1, SLC38A3, SLC5A2, SLC6A2, SLC9C2, SLCO1C1, SLIT1, SOX18, SPATA13, SPEF1, SPEGNB, SPHK2,
SPINK9, SPNS1, SPRR2F, SPSB2, SRPK3, SST, STARD6, STK16, SULT4A1, SUPT20HL1, SYNE3, TBXT, TCERG1L, TERB2, TIPE2, TLX2, TMEM52B, TNMD, TONSL, TOPAZ1, TRIM15, TRIM75, TSPAN32, TSR3, TTC22,
TUBB1, UBA7, USB1, USP5, VMO1, VSIG2, VWA5B2, WBP1L, WEE2, ZC2HC1B, ZNF773, ZNF831, ZNRF2
